Benztropine (mesylate)_SNU-423
Homo sapiens, Harmonizome dataset Tahoe Therapeutics Tahoe 100M Perturbation Atlas

Benztropine (mesylate) perturbation in SNU-423 cell line (Tahoe Therapeutics)

Set type: drug perturbation
Association: gene-drug perturbation associations by differential expression of gene following drug perturbation
Measurement: gene expression by RNA-seq

Increased expression (100):
- FN1 (fibronectin 1)
- MYH9 (myosin heavy chain 9)
- SPARC (secreted protein acidic and cysteine rich)
- NAMPT (nicotinamide phosphoribosyltransferase)
- SERPINE1 (serpin family E member 1)
- VEGFA (vascular endothelial growth factor A)
- DCBLD2 (discoidin, CUB and LCCL domain containing 2)
- PABPC1 (poly(A) binding protein cytoplasmic 1)
- EEF2 (eukaryotic translation elongation factor 2)
- FTH1 (ferritin heavy chain 1)
- ZNF292 (zinc finger protein 292)
- UGCG (UDP-glucose ceramide glucosyltransferase)
- HIF1A (hypoxia inducible factor 1 subunit alpha)
- ELL2 (elongation factor for RNA polymerase II 2)
- SOD2 (superoxide dismutase 2)
- ARRDC3 (arrestin domain containing 3)
- THBS1 (thrombospondin 1)
- OGA (O-GlcNAcase)
- HSP90AB1 (heat shock protein 90 alpha family class B member 1)
- SMAD3 (SMAD family member 3)
- ITGB1 (integrin subunit beta 1)
- ANXA2 (annexin A2)
- FLNA (filamin A)
- EEF1A1 (eukaryotic translation elongation factor 1 alpha 1)
- ANLN (anillin, actin binding protein)
- EIF4G2 (eukaryotic translation initiation factor 4 gamma 2)
- ICAM1 (intercellular adhesion molecule 1)
- SPAG9 (sperm associated antigen 9)
- AHNAK (AHNAK nucleoprotein)
- BICC1 (BicC family RNA binding protein 1)
- TMSB4X (thymosin beta 4 X-linked)
- HELZ (helicase with zinc finger)
- TXNIP (thioredoxin interacting protein)
- TOP2A (DNA topoisomerase II alpha)
- P4HA1 (prolyl 4-hydroxylase subunit alpha 1)
- PHLDB2 (pleckstrin homology like domain family B member 2)
- TNIP1 (TNFAIP3 interacting protein 1)
- TSC22D2 (TSC22 domain family member 2)
- ATP13A3 (ATPase 13A3)
- KLF6 (KLF transcription factor 6)
- RTN4 (reticulon 4)
- NUCKS1 (nuclear casein kinase and cyclin dependent kinase substrate 1)
- YBX1 (Y-box binding protein 1)
- MSN (moesin)
- SPTBN1 (spectrin beta, non-erythrocytic 1)
- PLPP6 (phospholipid phosphatase 6)
- HNRNPA1 (heterogeneous nuclear ribonucleoprotein A1)
- SDC4 (syndecan 4)
- STAT1 (signal transducer and activator of transcription 1)
- CCNL1 (cyclin L1)
- AHR (aryl hydrocarbon receptor)
- POTEF (POTE ankyrin domain family member F)
- LAMP2 (lysosome associated membrane protein 2)
- XPO1 (exportin 1)
- MKI67 (marker of proliferation Ki-67)
- HUWE1 (HECT, UBA and WWE domain containing E3 ubiquitin protein ligase 1)
- CKAP5 (cytoskeleton associated protein 5)
- FNDC3B (fibronectin type III domain containing 3B)
- RUNX2 (RUNX family transcription factor 2)
- APP (amyloid beta precursor protein)
- MXI1 (MAX interactor 1, dimerization protein)
- FHIP1A (FHF complex subunit HOOK interacting protein 1A)
- UBE2H (ubiquitin conjugating enzyme E2 H)
- UBA6 (ubiquitin like modifier activating enzyme 6)
- TMEM123 (transmembrane protein 123)
- NT5C2 (5'-nucleotidase, cytosolic II)
- DUSP5 (dual specificity phosphatase 5)
- NPM1 (nucleophosmin 1)
- PRKDC (protein kinase, DNA-activated, catalytic subunit)
- ZMIZ1 (zinc finger MIZ-type containing 1)
- PHIP (PHIP subunit of CUL4-Ring ligase complex)
- UBR2 (ubiquitin protein ligase E3 component n-recognin 2)
- QKI (QKI, KH domain containing RNA binding)
- DIAPH3 (diaphanous related formin 3)
- SBF2 (SET binding factor 2)
- KLF7 (KLF transcription factor 7)
- FOSL1 (FOS like 1, AP-1 transcription factor subunit)
- HLA-C (major histocompatibility complex, class I, C)
- APLP2 (amyloid beta precursor like protein 2)
- BHLHE40 (basic helix-loop-helix family member e40)
- CDK19 (cyclin dependent kinase 19)
- TENT5A (terminal nucleotidyltransferase 5A)
- CTNNB1 (catenin beta 1)
- PTPRJ (protein tyrosine phosphatase receptor type J)
- SRGN (serglycin)
- KMT2E (lysine methyltransferase 2E (inactive))
- RLF (RLF zinc finger)
- PTBP3 (polypyrimidine tract binding protein 3)
- EPS8 (EGFR pathway substrate 8, signaling adaptor)
- MBNL1 (muscleblind like splicing regulator 1)
- PIK3C2A (phosphatidylinositol-4-phosphate 3-kinase catalytic subunit type 2 alpha)
- TXNRD1 (thioredoxin reductase 1)
- PGK1 (phosphoglycerate kinase 1)
- MARCHF6 (membrane associated ring-CH-type finger 6)
- WTAP (WT1 associated protein)
- SYAP1 (synapse associated protein 1)
- NCOA7 (nuclear receptor coactivator 7)
- TPM3 (tropomyosin 3)
- RPS2 (ribosomal protein S2)
- USP9X (ubiquitin specific peptidase 9 X-linked)

Decreased expression (100):
- VIM (vimentin)
- KCNMA1 (potassium calcium-activated channel subfamily M alpha 1)
- HSPA5 (heat shock protein family A (Hsp70) member 5)
- IQCJ-SCHIP1 (IQCJ-SCHIP1 readthrough)
- AKAP12 (A-kinase anchoring protein 12)
- IER3 (immediate early response 3)
- TMSB10 (thymosin beta 10)
- HSP90B1 (heat shock protein 90 beta family member 1)
- AGAP1 (ArfGAP with GTPase domain, ankyrin repeat and PH domain 1)
- HMGA2 (high mobility group AT-hook 2)
- PLIN2 (perilipin 2)
- TPT1 (tumor protein, translationally-controlled 1)
- GBE1 (1,4-alpha-glucan branching enzyme 1)
- FTL (ferritin light chain)
- CDH13 (cadherin 13)
- IGFBP3 (insulin like growth factor binding protein 3)
- SDK1 (sidekick cell adhesion molecule 1)
- HLA-B (major histocompatibility complex, class I, B)
- BTG1 (BTG anti-proliferation factor 1)
- ZSWIM6 (zinc finger SWIM-type containing 6)
- AFF3 (ALF transcription elongation factor 3)
- LDHA (lactate dehydrogenase A)
- TMEM132D (transmembrane protein 132D)
- TANC2 (tetratricopeptide repeat, ankyrin repeat and coiled-coil containing 2)
- RPS24 (ribosomal protein S24)
- FRMPD4 (FERM and PDZ domain containing 4)
- CTSD (cathepsin D)
- MAGI2 (membrane associated guanylate kinase, WW and PDZ domain containing 2)
- GLIS3 (GLIS family zinc finger 3)
- EGFR (epidermal growth factor receptor)
- ZMYND8 (zinc finger MYND-type containing 8)
- GRIN2A (glutamate ionotropic receptor NMDA type subunit 2A)
- ENO2 (enolase 2)
- INTS6 (integrator complex subunit 6)
- DIAPH2 (diaphanous related formin 2)
- GNB1 (G protein subunit beta 1)
- PTMA (prothymosin alpha)
- PNRC1 (proline rich nuclear receptor coactivator 1)
- RPL31 (ribosomal protein L31)
- GOLGB1 (golgin B1)
- ARFGAP3 (ARF GTPase activating protein 3)
- RABGEF1 (RAB guanine nucleotide exchange factor 1)
- RPLP1 (ribosomal protein lateral stalk subunit P1)
- ASPH (aspartate beta-hydroxylase)
- NAV1 (neuron navigator 1)
- RAB7A (RAB7A, member RAS oncogene family)
- RPL37A (ribosomal protein L37a)
- ARL4C (ARF like GTPase 4C)
- EFNA5 (ephrin A5)
- MT2A (metallothionein 2A)
- EPAS1 (endothelial PAS domain protein 1)
- HILPDA (hypoxia inducible lipid droplet associated)
- SP100 (SP100 nuclear body protein)
- PHF3 (PHD finger protein 3)
- RPS23 (ribosomal protein S23)
- LOX (lysyl oxidase)
- MORF4L2 (mortality factor 4 like 2)
- ZHX2 (zinc fingers and homeoboxes 2)
- PAPPA (pappalysin 1)
- ABCA1 (ATP binding cassette subfamily A member 1)
- HERC4 (HECT and RLD domain containing E3 ubiquitin protein ligase 4)
- FBXL7 (F-box and leucine rich repeat protein 7)
- CLMP (CXADR like cell adhesion molecule)
- RPL9 (ribosomal protein L9)
- BNC2 (basonuclin zinc finger protein 2)
- NRN1 (neuritin 1)
- SAMD3 (sterile alpha motif domain containing 3)
- IFI16 (interferon gamma inducible protein 16)
- ABI3BP (ABI family member 3 binding protein)
- ABL2 (ABL proto-oncogene 2, non-receptor tyrosine kinase)
- TBCA (tubulin folding cofactor A)
- ATRX (ATRX chromatin remodeler)
- RPL35A (ribosomal protein L35a)
- LRRFIP1 (LRR binding FLII interacting protein 1)
- SLC38A2 (solute carrier family 38 member 2)
- TCEAL4 (transcription elongation factor A like 4)
- KAT6B (lysine acetyltransferase 6B)
- RAI14 (retinoic acid induced 14)
- ZCCHC7 (zinc finger CCHC-type containing 7)
- RPL36A (ribosomal protein L36a)
- P4HB (prolyl 4-hydroxylase subunit beta)
- MMP12 (matrix metallopeptidase 12)
- RPLP2 (ribosomal protein lateral stalk subunit P2)
- INHBA (inhibin subunit beta A)
- PSD3 (pleckstrin and Sec7 domain containing 3)
- EIF1 (eukaryotic translation initiation factor 1)
- FBXO11 (F-box protein 11)
- ZBTB20 (zinc finger and BTB domain containing 20)
- ADAM12 (ADAM metallopeptidase domain 12)
- MYO9A (myosin IXA)
- SERPINE2 (serpin family E member 2)
- TCEAL9 (transcription elongation factor A like 9)
- GAPDH (glyceraldehyde-3-phosphate dehydrogenase)
- DST (dystonin)
- SOX5 (SRY-box transcription factor 5)
- RND3 (Rho family GTPase 3)
- SPDYA (speedy/RINGO cell cycle regulator family member A)
- LHFPL2 (LHFPL tetraspan subfamily member 2)
- SCD (stearoyl-CoA desaturase)
- PDE4D (phosphodiesterase 4D)
